Gene set: Meis1-Jmjd1c1 Hoxa9 - Bone marrow cells GSE75581
Species: Mus musculus
Database: Enrichr library RNA-Seq Disease Gene and Drug Signatures from GEO
Study: GSE75581
Set type: genes differentially expressed between conditions of a GEO RNA-seq study
Resource: http://www.ncbi.nlm.nih.gov/geo/

Up-regulated or higher (498):
Srm, Mapk8ip3, Samd1, Cpsf1, Uba7, Arhgap4, Hectd4, Dennd1c, Huwe1, Atp1a3, Brpf1, Gpx4, Txnip, Adar, Gpx1, Cenpe, Prkcd, Ctu2, Psd4, Dync1h1, Srcap, Sars1, Rgl1, Anks1, mt-Co2,
mt-Co1, Tnnt1, Lars2, Ncaph2, Hcls1, Supt5, Myo1g, Def6, Cenpa, Rad9a, Treml2, Tuba1c, F7, Arhgef2, B3gnt2, Pirb, Zmiz2, Btla, Ddx39b, Zc3h7a, Tmsb10, Elmo2, Fkbp8, Stub1, Psmc3,
Prex1, Gys1, Atp5mf, Arap1, Setd1a, Zmiz1, Iqgap3, Cdkn1a, Nisch, Safb2, Rexo1, Kif21b, Ccnd3, Meis1, Cntrl, Ap5z1, Bag6, Myo9b, Mycbp2, Fbrs, Uba52, Myo1f, Zfp692, Gapt, Eef1d,
Dazap1, Syk, Ccl9, Gpaa1, mt-Atp8, Atp13a2, Sapcd2, mt-Nd1, Top2a, Cc2d1b, Pip5k1c, Ddx24, Pitpnm1, Prpf38b, Rps15, Grk2, Tcof1, Numa1, Cic, Fzr1, Arid5a, BC037034, Mast3, Notch2, Fosl2,
Ankrd11, Abl1, Pold1, Trio, Ccdc88c, Aurkb, Slfn4, mt-Nd4l, Tuba1a, Flnb, Lonp1, Midn, Ccnl2, Slc2a1, Cmip, Rcc2, Ubp1, Pcnx3, Macf1, Map3k1, Lrrc45, Nrros, Preb, H2-Q4, Pck2,
Psmb10, Macroh2a1, Dusp6, Uba52rt, Arhgap27, Asxl1, Tpi1, Stk10, Pld4, Tuba1b, Spns1, Rpl41, Prr12, Ints6l, Gpc1, Sh2b1, Mki67, Evi2b, Cdc20, H2ax, Lrp1, Ppp1r18, Yars1, Gm28438, Rnf213,
Pkmyt1, Ccnd2, Skic2, Rab44, Szt2, mt-Atp6, D8Ertd738e, Akna, Gm12895, Ints1, Vps16, Tln1, Vegfa, Grina, Kdm6b, Scaf1, Rreb1, Ctr9, Tle5, Adcy7, Csf1r, Ube2c, Tnk2, Sema4d, Adam8,
Gtpbp2, Clasrp, Iffo1, Sbno2, Lbr, Mpeg1, Itga5, mt-Co3, Gramd1a, Tmem259, Zcchc8, Ifnar1, Inpp5d, Cdk9, Wdhd1, Il17ra, Recql4, RP23-402O17, Cep250, Gria3, Hjurp, Pira2, Zfp951, Cish, Dhx16,
Slc2a3, Sbf1, Pik3r2, Rgs14, Kmt2b, Pidd1, Stag3, Phf12, Atxn2l, Hdac7, Cdk11b, Rara, Ampd2, Ccr2, Cxxc1, Gmip, Zyx, Fmnl1, Hoxa9, Dok3, Spag5, Rnf126, Rpl8, Cit, Shmt2,
Psmd13, Zc3h11a, Brd2, Rgs11, Gse1, Tbrg4, Fam193b, mt-Nd2, Rasa4, Akap8, Snx1, Baz1b, Arhgdia, Nlgn2, Lat2, Notch1, Ndrg1, Trmt1, Ranbp3, Ube2s, Lilrb4a, Kmt5c, Parp10, Sf1, Vps11,
Incenp, Hdgfl2, Dmxl2, Ptpn6, Fam43a, Atp13a1, Nxf1, Abcf1, Man2a2, Capg, Ubr4, Erdr1x, Dgcr8, Gas7, Actb, Acin1, Eif4g3, Zc3h4, Rgl2, Safb, Itgam, Abca2, Tnrc18, Ncapd2, Chd9,
Cdca3, Chd8, Fes, H2aj, Zfp608, Mtrnr2l7, Flna, Tacc3, Psap, Vars1, Lrp12, Coro7, Rpl35rt, Cenpf, Ehbp1l1, Helz2, Gpnmb, Myo5a, Lgals3, Nlrc5, Rasgrp4, Map4k4, Zbtb7b, GM15662, Slc1a5,
Oas2, Isyna1, Parp14, Nrp1, Phrf1, Arl6ip4, Psmb6, Cyth4, Wsb1, Niban2, Iqgap1, Kif22, Map1s, Ankrd52, Wdr90, Rabggta, Sart1, Tap1, Lilrb4b, Wfdc17, Junb, Git1, Chd4, Ankle1, Hirip3,
GM10800, Cd244a, Galnt2, Tmprss3, Samd9l, Rasal3, mt-Cytb, Plcb2, Csf2rb2, Ccl3, Gm12896, Plppr3, Kifc1, Pnp2, Golgb1, Rrbp1, Lilra6, Mybbp1a, Prrc2a, Nop56, Oas3, Fau, Gsn, H1f0, Upf1,
Sh3gl1, Pkn1, Pde1b, Ep300, Uba1, Atg9a, Cep85, Gigyf1, Khsrp, Irf9, Chkb, Zfp36, Srpk1, Espl1, Arpc5, Rcsd1, Kmt2d, Ski, Card9, Plk1, Zfp276, Cfp, Sipa1, Abr, GM14548,
Plekhg3, Coro1a, Plek, Tbkbp1, Fcho1, Gm20605, Jund, Nlrp3, Kdm3a, Pom121, Ckap5, Phgdh, Lyz2, Slc44a2, Tcirg1, Il18rap, Ndufb7, Baz2b, Arid3a, Sorl1, Ptprs, Gadd45gip1, Atp5f1d, Rere, Myo1c,
Apobr, Stat2, Med12, Gm17131, Ppp1r12c, Csf2ra, Miip, Morc2a, Syne3, Kri1, Syne2, Clk2, Lgals1, Myh9, Tsc22d1, Fnbp1, Srebf1, Slc38a2, Stk11, Irf7, Kif20a, Tpcn1, mt-Nd4, Rpsa-ps10, Cdc37,
Map4k2, Cars1, H2-Q7, Chd7, Acap1, Dgkz, Flt3, Selenbp1, Pcyt2, H2-Q6, Ubald2, Ppard, Rbm25, Tubb5, Dock7, Polr2a, Edc4, Zfp335, Rasa3, Gcnt1, Dok2, Mical1, Arid1a, Mmp8, Pwwp3a,
Piezo1, Ccdc88b, Hp1bp3, Tubb4b, Slc16a6, Srrt, Tle3, Abca7, Gabbr1, Noc2l, Foxm1, Ahnak, Ptger1, Tgfb1, Zmynd8, Atp9b, Gdi1, Mars1, Brd4, Ppan, Fnbp4, Atf4, Hpse, Lmnb1, Nbeal2,
Adgrg3, Akap13, Lyl1, Ptpn7, Brf1, Dennd4b, Tspyl2, Mbd6, Arhgef1, Rpl36, Spen, Dvl1, Gtf2f1, Laptm5, Sh2d5, Arhgap45, Kmt2e, Plec, Pfdn6, RP24-560O24, Ubr2, Anapc2, Kcnn4

Down-regulated or lower (498):
Acsl5, Actr3, Agps, Akr1a1, Alas1, Aldh2, Aldh9a1, Aldoa, Ankrd28, Anp32a, Anp32b, Anxa3, Ap3s1, Aprt, Arcn1, Arf1, Arhgdib, Arl11, Arpc1b, Arpc2, Asnsd1, Ass1, Atp5f1a, Atp5f1b, Atp5f1c,
Atp5mc3, Atp5pb, Atp8b4, B2m, BC005537, Bhlhe40, Bpifc, Bsg, Btf3, Bzw1, C3, Calm2, Calr, Calu, Canx, Caprin1, Capza1, Cbx5, Ccni, Cct2, Cct4, Cct5, Cct8, Cd24a, Cd33,
Cd37, Cd47, Cd53, Cd63, Cd93, Cdc42, Cdk4, Cdk6, Cebpa, Cfl1, Chil3, Clec12a, Clec2i, Clstn3, Cmah, Cmtm7, Cnbp, Copz1, Cotl1, Cox7a2l, Cox8a, Cpt1a, Creg1, Csde1, Csnk1a1,
Cst3, Cst7, Cstb, Ctsd, Ctsg, Cyfip2, Cyrib, Cytip, Nopchap1, Dars1, Dazap2, Dctn1, Ddost, Ddx17, Ddx3x, Derl1, Dhx15, Dstn, Ech1, Eef1a1, Eef1b2, Eef1g, Eef2, Egln3, Eif1,
Eif3a, Eif3e, Eif3f, Eif3h, Eif3m, Eif4a-ps4, Eif4a2, Eif4b, Eif4e, Eif4g2, Eif4h, Eif5, Eif5a, Elane, Emb, Eno1, Ern1, Ero1a, Etv6, F10, Fam107b, Fam120a, Fdps, Fgd4, Ftl1,
Fubp1, Fut8, Ganab, Gapdh, Gda, Gdi2, Gfi1, Ghitm, Glipr1, Gm10123, Gm10163, Gm10175, Gm10275, Gm10288, Gm10359, Gm12671, Gm12918, Gm15500, Gm21092, Gm29216, Gm2a, Gvin2, Gm4332, Gm5641, Rps7-ps3,
Gm6863, Gm7336, Gm7536, Rps27a-ps3, Gm9794, Gmfg, Gnai3, Gnas, Gorasp2, Grn, Gsr, Gvin1, Gyg1, H2-D1, H2-K1, H3f3a, H3f3b, Hdgf, Hdlbp, Hexa, Hk3, Hmga1, Hmgb1, Hmgb2, Hmgcr,
Hmgn2, Hnf4a, Hnrnpa1, Hnrnpa2b1, Hnrnpa3, Hnrnpc, Hnrnpf, Hnrnpk, Hnrnpl, Hnrnpu, Hpgd, Hsd17b11, Hsp90aa1, Hsp90ab1, Hsp90b1, Hspa5, Hspa8, Hspd1, Idh1, Idh2, Idi1, Ifitm2, Ifngr1, Igf2r, Impdh2,
Ino80d, Ipo7, Itm2b, Kdelr2, Klhl5, Lamp1, Lamp2, Lbp, Lcn2, Ldha, Lipg, Lman1, Lman2, Lta4h, Luc7l3, Ly6c2, Ly6e, M6pr, Man2b1, Mapk1, Mapkapk2, Mat2a, Mcfd2, Mcm6, Mdh2,
Mgat5, Mgst1, Mgst2, Mif, Mlec, Mob1a, Morf4l1, Mpo, Ms4a3, mt-Nd3, mt-Nd5, mt-Nd6, Mtpn, Muc13, Myb, Myl10, Naa50, Naca, Nap1l1, Napsa, Nedd4, Nfe2, Ngp, Nhsl2, Noct,
Nono, Npc2, Npm1, Nsa2, Nucb1, Nucb2, Nucleolin, Nup210, Oaz1, Odc1, Ogt, Os9, Ostc, P4hb, Pa2g4, Pabpc1, Padi2, Padi4, Paics, Parvg, Pcbp2, Pcna, Pcnx1, Pdcd4, Pdia3,
Pdia4, Pdia6, Pebp1, Pgam1, Pgd, Pgk1, Pglyrp1, Gpi1, Pim1, Pkm, Plac8, Plod1, Plpp5, Pnisr, Pnp, Pnpla2, Ppia, Ppib, Ppp1cb, Ppp1r15b, Prdx5, Prdx6, Prss57, Prtn3, Psma1,
Psmd2, Ptbp3, Ptma, Ptp4a2, Pyroxd2, Rab27a, Rab3gap1, Rac1, Rac2, Rack1, Rad23b, Ran, Rbbp4, Rbbp7, Rbm3, Rbm39, Rhoa, Rnaset2b, Rpl10, Rpl10-ps3, Rpl10a-ps1, Rpl11, Rpl13, Rpl13a, Rpl14,
Rpl14-ps1, Rpl15-ps3, Rpl17, Rpl18, Rpl18a, Rpl19, Rpl22, Rpl23, Rpl23a, Rpl24, Rpl27-ps3, Rpl27a, Rpl29, Rpl3, Rpl30, Rpl31, Rpl31-ps8, Rpl32, Rpl34, Rpl35a, Rpl36a, Rpl37, Rpl38, Rpl39, Rpl39-ps1,
Rpl4, Rpl6, Rpl7, Rpl7a, Rpl9, Rplp0, Rplp1, Rplp2, Rpn1, Rpn2, Rps10, Rps11, Rps12, Rps12-ps3, Rps13, Rps14, Rps15a, Rps16, Rps16-ps2, Rps17, Rps18, Rps2, Rps20, Rps21, Rps23,
Rps23-ps1, Rps24, Rps25, Rps26, Rps27, Rps27a, Rps27l, Rps28, Rps29, Rps3, Rps3a1, Rps4x, Rps5, Rps6, Rps6-ps4, Rps7, Rps8, Rps9, Rpsa, Rsrp1, Rtn3, S100a11, S100a6, S100a8, S100a9,
Scarb1, Scd2, Sdcbp, Sdhd, Sec11a, Sec11c, Sec61a1, Sec61b, Sem1, Sephs2, Serbp1, Serf2, Serinc3, Serp1, Serpinb1a, Setd7, Sgms2, Slc25a3, Slc25a5, Slc38a6, Slc48a1, Slpi, Snd1, Sort1, Spcs2,
Spcs3, Spint2, Spn, Sptssa, Srgn, Srp54b, Srp72, Srsf1, Srsf2, Srsf3, Srsf5, Srsf6, Srsf7, Ssr1, Ssr2, Ssr3, Ssr4, Stk26, Stom, Strap, Stt3a, Sumo2, Sun2, Surf4, Svip,
Tagln2, Taldo1, Tap2, Tardbp, Tax1bp1, Tcn2, Tcp1, Tex2, Tfec, Tgm2, Thbs1, Thy1, Tifab, Tkt, Tm6sf1, Tm7sf3, Tm9sf3, Tmbim6, Tmed10, Tmed2, Tmed9, Tmsb4x, Tmx4, Tpm3, Tpt1,
Tpt1-ps3, Tra2b, Tram1, Tuba4a, Txn1, Ubb, Ubc, Ube2d3, Ube4b, Uqcrc1, Uqcrc2, Vcam1, Vdac2, Vmp1, Xbp1, Ybx1, Ybx3, Ywhae, Ywhaq, Ywhaz, Zfp207, Zfp706, Zranb2
